# CPC006 AGS 6H-niclosamide-10.0

Organism: Homo sapiens
Source: Enrichr library LINCS L1000 Chem Pert
Set type: genes differentially expressed after treatment with a drug or compound
Resource: https://clue.io/

Up-regulated or higher (99):
- ABI2 (abl interactor 2)
- ABR (ABR activator of RhoGEF and GTPase)
- ACAA2 (acetyl-CoA acyltransferase 2)
- ACD (ACD shelterin complex subunit and telomerase recruitment factor)
- ADAM28 (ADAM metallopeptidase domain 28)
- ADH5 (alcohol dehydrogenase 5 (class III), chi polypeptide)
- AMDHD2 (amidohydrolase domain containing 2)
- ANP32A (acidic nuclear phosphoprotein 32 family member A)
- ASMTL (acetylserotonin O-methyltransferase like)
- ASRGL1 (asparaginase and isoaspartyl peptidase 1)
- ATAD2 (ATPase family AAA domain containing 2)
- C2CD5 (C2 calcium dependent domain containing 5)
- C5 (complement C5)
- CA14 (carbonic anhydrase 14)
- CAB39 (calcium binding protein 39)
- CACYBP (calcyclin binding protein)
- CARMIL1 (capping protein regulator and myosin 1 linker 1)
- CBFA2T2 (CBFA2/RUNX1 partner transcriptional co-repressor 2)
- CCDC91 (coiled-coil domain containing 91)
- CCL25 (C-C motif chemokine ligand 25)
- CDHR1 (cadherin related family member 1)
- CHD7 (chromodomain helicase DNA binding protein 7)
- CHRDL1 (chordin like 1)
- CHRNA9 (cholinergic receptor nicotinic alpha 9 subunit)
- CMAS (cytidine monophosphate N-acetylneuraminic acid synthetase)
- COL8A2 (collagen type VIII alpha 2 chain)
- COQ8A (coenzyme Q8A)
- CTBP1 (C-terminal binding protein 1)
- CUL4A (cullin 4A)
- CYP2W1 (cytochrome P450 family 2 subfamily W member 1)
- DCAF10 (DDB1 and CUL4 associated factor 10)
- DDR2 (discoidin domain receptor tyrosine kinase 2)
- DHX38 (DEAH-box helicase 38)
- DLEC1 (DLEC1 cilia and flagella associated protein)
- DPF2 (double PHD fingers 2)
- DPM3 (dolichyl-phosphate mannosyltransferase subunit 3, regulatory)
- DPT (dermatopontin)
- DRD2 (dopamine receptor D2)
- DYNC2LI1 (dynein cytoplasmic 2 light intermediate chain 1)
- EDEM2 (ER degradation enhancing alpha-mannosidase like protein 2)
- EIF3A (eukaryotic translation initiation factor 3 subunit A)
- ENTREP3 (endosomal transmembrane epsin interactor 3)
- EPOR (erythropoietin receptor)
- EPS8 (EGFR pathway substrate 8, signaling adaptor)
- ERLIN1 (ER lipid raft associated 1)
- FAM182B (family with sequence similarity 182 member B)
- FDFT1 (farnesyl-diphosphate farnesyltransferase 1)
- GABRB3 (gamma-aminobutyric acid type A receptor subunit beta3)
- GET3 (guided entry of tail-anchored proteins factor 3, ATPase)
- GNS (glucosamine (N-acetyl)-6-sulfatase)
- GRIK1 (glutamate ionotropic receptor kainate type subunit 1)
- GRM5 (glutamate metabotropic receptor 5)
- HEMK1 (HemK methyltransferase 1, mitochondrial release factors N(5)-glutamine)
- HNF4G (hepatocyte nuclear factor 4 gamma)
- HSD17B11 (hydroxysteroid 17-beta dehydrogenase 11)
- IGFBP1 (insulin like growth factor binding protein 1)
- ITGA4 (integrin subunit alpha 4)
- ITGB3 (integrin subunit beta 3)
- ITPR1 (inositol 1,4,5-trisphosphate receptor type 1)
- JPT2 (Jupiter microtubule associated homolog 2)
- JUN (Jun proto-oncogene, AP-1 transcription factor subunit)
- KCNQ2 (potassium voltage-gated channel subfamily Q member 2)
- KIF2C (kinesin family member 2C)
- KIF5C (kinesin family member 5C)
- MAIP1 (matrix AAA peptidase interacting protein 1)
- NEU2 (neuraminidase 2)
- NOTCH1 (notch receptor 1)
- NPAS1 (neuronal PAS domain protein 1)
- NPBWR2 (neuropeptides B and W receptor 2)
- NPM1 (nucleophosmin 1)
- NR2F6 (nuclear receptor subfamily 2 group F member 6)
- PFKL (phosphofructokinase, liver type)
- PMP22 (peripheral myelin protein 22)
- PMPCA (peptidase, mitochondrial processing subunit alpha)
- PNLIPRP2 (pancreatic lipase related protein 2 (gene/pseudogene))
- PRKAG2 (protein kinase AMP-activated non-catalytic subunit gamma 2)
- PRR14 (proline rich 14)
- PSMD10 (proteasome 26S subunit, non-ATPase 10)
- RAC2 (Rac family small GTPase 2)
- RARB (retinoic acid receptor beta)
- RBM15B (RNA binding motif protein 15B)
- REG1CP (regenerating family member 1 gamma, pseudogene)
- RRP8 (ribosomal RNA processing 8)
- SH3BP5 (SH3 domain binding protein 5)
- SLC27A3 (solute carrier family 27 member 3)
- SORBS3 (sorbin and SH3 domain containing 3)
- ST3GAL6 (ST3 beta-galactoside alpha-2,3-sialyltransferase 6)
- STXBP2 (syntaxin binding protein 2)
- SYNGR3 (synaptogyrin 3)
- TBC1D1 (TBC1 domain family member 1)
- TCF12 (transcription factor 12)
- TLL2 (tolloid like 2)
- TRPM3 (transient receptor potential cation channel subfamily M member 3)
- ZNF783 (zinc finger protein 783)
- ZNF79 (zinc finger protein 79)
- ZNHIT2 (zinc finger HIT-type containing 2)
- ZNHIT6 (zinc finger HIT-type containing 6)
- ZNRF4 (zinc and ring finger 4)
- ZP2 (zona pellucida glycoprotein 2)

Down-regulated or lower (61):
ABHD2, ACAA1, ACOT7, AICDA, ALDH3B1, ALDH9A1, ALDOA, ANKRD36BP2, ARNT, ATG4B, BCL6, BMP7, CALM1, CAPN2, CDC27, CENPC, CEP97, CHL1, CIB2, CLEC1B, COPB2, COPE, CUL3, CYP1A1, DBP,
DDO, DGCR6L, DICER1, DLK1, DPP6, EML3, ENPP1, EXOSC5, FAM135A, FKBP4, FLNB, FN3K, GART, GBA1LP, H3-3B, HGF, HK3, HLA-DRA, HSPA8, IDH2, KBTBD11, LPGAT1, NR2E3, POP4, PRR16,
PTPN6, RXYLT1, SKIC2, SUGCT, TATDN2, TGM1, TIMCC, TMEM230, UBE3B, YWHAE, ZNF10
